Gene list: LJP005 BT20 3H-trametinib-0.12
Species: Homo sapiens
Database: Enrichr library LINCS L1000 Chem Pert
Set type: genes differentially expressed after treatment with a drug or compound
Resource: https://clue.io/

Up-regulated or higher (31):
ABHD4 ADD3 AFP AHSG ANPEP APOA2 APOB BAMBI CHMP4A DDX42 DSP FGFR3 GLUL HSPA8 KAZN KRT14 KRT17 KRT6A LCN2 MAOA MTSS1 NCKAP1 PCSK6 PDXK PECR
S100A9 S100P SLC2A3 SOS1 SPRR1B XPNPEP1

Down-regulated or lower (60):
- ADGRF5 (adhesion G protein-coupled receptor F5)
- AZGP1 (alpha-2-glycoprotein 1, zinc-binding)
- CCN1 (cellular communication network factor 1)
- CCN2 (cellular communication network factor 2)
- CD93 (CD93 molecule)
- CEACAM5 (CEA cell adhesion molecule 5)
- CEACAM6 (CEA cell adhesion molecule 6)
- CH25H (cholesterol 25-hydroxylase)
- COL15A1 (collagen type XV alpha 1 chain)
- DCN (decorin)
- DUSP5 (dual specificity phosphatase 5)
- ECM1 (extracellular matrix protein 1)
- EGR1 (early growth response 1)
- EGR2 (early growth response 2)
- EGR3 (early growth response 3)
- EIF5A (eukaryotic translation initiation factor 5A)
- EPHA2 (EPH receptor A2)
- ETV1 (ETS variant transcription factor 1)
- FABP4 (fatty acid binding protein 4)
- FGFR1 (fibroblast growth factor receptor 1)
- FOSL1 (FOS like 1, AP-1 transcription factor subunit)
- GDF15 (growth differentiation factor 15)
- HLA-B (major histocompatibility complex, class I, B)
- HLA-C (major histocompatibility complex, class I, C)
- IER2 (immediate early response 2)
- IER3 (immediate early response 3)
- IGFBP5 (insulin like growth factor binding protein 5)
- ISG20 (interferon stimulated exonuclease gene 20)
- LAGE3 (L antigen family member 3)
- LEF1 (lymphoid enhancer binding factor 1)
- LUM (lumican)
- MAFF (MAF bZIP transcription factor F)
- MALL (mal, T cell differentiation protein like)
- MAP2K3 (mitogen-activated protein kinase kinase 3)
- MGP (matrix Gla protein)
- MMP12 (matrix metallopeptidase 12)
- MXRA5 (matrix remodeling associated 5)
- MYC (MYC proto-oncogene, bHLH transcription factor)
- NDNF (neuron derived neurotrophic factor)
- NELL2 (neural EGFL like 2)
- NR2F1 (nuclear receptor subfamily 2 group F member 1)
- PHLDA1 (pleckstrin homology like domain family A member 1)
- PHLDA2 (pleckstrin homology like domain family A member 2)
- PHYH (phytanoyl-CoA 2-hydroxylase)
- PIP (prolactin induced protein)
- PLAU (plasminogen activator, urokinase)
- PSPH (phosphoserine phosphatase)
- SCGB2A2 (secretoglobin family 2A member 2)
- SFRP4 (secreted frizzled related protein 4)
- SOX9 (SRY-box transcription factor 9)
- SPP1 (secreted phosphoprotein 1)
- SPRED2 (sprouty related EVH1 domain containing 2)
- SRGN (serglycin)
- SRPX (sushi repeat containing protein X-linked)
- STK17A (serine/threonine kinase 17a)
- TFPI2 (tissue factor pathway inhibitor 2)
- THBS2 (thrombospondin 2)
- TRIB2 (tribbles pseudokinase 2)
- WWTR1 (WW domain containing transcription regulator 1)
- ZBTB20 (zinc finger and BTB domain containing 20)
